# LJP006 HME1 24H-AS-605240-1.11

Organism: Homo sapiens
Source: Enrichr library LINCS L1000 Chem Pert
Set type: genes differentially expressed after treatment with a drug or compound
Resource: https://clue.io/

Up-regulated or higher (100):
ABCC1, ABHD4, ACKR3, ACTA2, ALDH1A1, ALDH3A1, AQP3, ASS1, ATF3, ATP1B3, BST2, BTG2, C2CD2, CA12, CCDC92, CD24, CD47, CDH3, CELF2, CEMIP, CIAO3, COL1A1, COL1A2, COL3A1, CRYAB,
CYP1B1, DACH1, DNAJB2, DSC3, DUSP1, EFEMP1, EFNA1, EPHX1, ETS2, FADS3, GADD45B, GAS6, GLS, HBB, HEG1, HMOX1, HSPB1, HSPB8, ID3, IFI27, IFI30, IFITM1, IGFBP3, IL1R1, KRT14,
L1CAM, LGALS3, LIMK2, LOXL1, LUM, MATN2, MFAP5, MVP, MYL9, NFKBIA, NOTCH1, NOTCH3, NPR3, NR4A1, NUPR1, NYNRIN, OLFML2A, OPTN, OSR2, PALLD, PDCD4, PIK3R3, PLAAT4, PSMB9, RARRES1,
RFX5, RHOQ, S100A8, SFN, SIK1, SLC30A1, SNN, ST14, ST6GALNAC2, STMN2, SULF1, SYNPO, TAGLN, TNFSF10, TNS1, TP53I3, TPM1, TPM2, TPST2, TRAF5, TRIM22, TSC22D3, TUBB2B, UBA7, VTCN1

Down-regulated or lower (68):
- TFF1 (trefoil factor 1)
- PLK1 (polo like kinase 1)
- SPRY2 (sprouty RTK signaling antagonist 2)
- PSAT1 (phosphoserine aminotransferase 1)
- ANXA10 (annexin A10)
- IGHM (immunoglobulin heavy constant mu)
- RAC2 (Rac family small GTPase 2)
- HMGA2 (high mobility group AT-hook 2)
- MMP1 (matrix metallopeptidase 1)
- SOX9 (SRY-box transcription factor 9)
- ETV5 (ETS variant transcription factor 5)
- CEP170 (centrosomal protein 170)
- F5 (coagulation factor V)
- ENO1 (enolase 1)
- NETO2 (neuropilin and tolloid like 2)
- MARCKSL1 (MARCKS like 1)
- WWTR1 (WW domain containing transcription regulator 1)
- LRIG1 (leucine rich repeats and immunoglobulin like domains 1)
- SPRY4 (sprouty RTK signaling antagonist 4)
- PRKACB (protein kinase cAMP-activated catalytic subunit beta)
- A2M (alpha-2-macroglobulin)
- SNX10 (sorting nexin 10)
- STX1A (syntaxin 1A)
- TM4SF1 (transmembrane 4 L six family member 1)
- ETV1 (ETS variant transcription factor 1)
- TF (transferrin)
- EIF4EBP1 (eukaryotic translation initiation factor 4E binding protein 1)
- NIBAN1 (niban apoptosis regulator 1)
- CDC25A (cell division cycle 25A)
- MAP4K4 (mitogen-activated protein kinase kinase kinase kinase 4)
- SLC20A1 (solute carrier family 20 member 1)
- NRP1 (neuropilin 1)
- NT5E (5'-nucleotidase ecto)
- DUSP4 (dual specificity phosphatase 4)
- AKAP7 (A-kinase anchoring protein 7)
- GAL (galanin and GMAP prepropeptide)
- EIF5 (eukaryotic translation initiation factor 5)
- TMEM158 (transmembrane protein 158)
- NAV3 (neuron navigator 3)
- CYBA (cytochrome b-245 alpha chain)
- ASPH (aspartate beta-hydroxylase)
- TGFA (transforming growth factor alpha)
- SLCO4A1 (solute carrier organic anion transporter family member 4A1)
- MRPS30 (mitochondrial ribosomal protein S30)
- PTGS2 (prostaglandin-endoperoxide synthase 2)
- IGLV2-23 (immunoglobulin lambda variable 2-23)
- ZWINT (ZW10 interacting kinetochore protein)
- MMP9 (matrix metallopeptidase 9)
- DUSP6 (dual specificity phosphatase 6)
- H4C3 (H4 clustered histone 3)
- FOSL1 (FOS like 1, AP-1 transcription factor subunit)
- UBE2S (ubiquitin conjugating enzyme E2 S)
- BHLHE41 (basic helix-loop-helix family member e41)
- SPATS2L (spermatogenesis associated serine rich 2 like)
- HSD17B2 (hydroxysteroid 17-beta dehydrogenase 2)
- SRPX (sushi repeat containing protein X-linked)
- PHLDA1 (pleckstrin homology like domain family A member 1)
- HMGA1 (high mobility group AT-hook 1)
- HBE1 (hemoglobin subunit epsilon 1)
- ITGB5 (integrin subunit beta 5)
- SERPINA1 (serpin family A member 1)
- GINS2 (GINS complex subunit 2)
- SH2B3 (SH2B adaptor protein 3)
- ALOX5AP (arachidonate 5-lipoxygenase activating protein)
- SPP1 (secreted phosphoprotein 1)
- MYBPC1 (myosin binding protein C1)
- TFPI2 (tissue factor pathway inhibitor 2)
- STEAP1 (STEAP family member 1)
